Gene list: BRD-K43068349_AMG 9810_MCF7_6.0_h_10.0_um
Species: Homo sapiens
Database: Harmonizome dataset LINCS L1000 CMAP Signatures of Differentially Expressed Genes for Small Molecules
Set type: small molecule perturbation
Association: gene-small molecule associations by differential expression of gene following small molecule perturbation
Measurement: gene expression by L1000 assay

Increased expression (15):
- RGCC (regulator of cell cycle)
- SULF1 (sulfatase 1)
- EREG (epiregulin)
- IGHM (immunoglobulin heavy constant mu)
- GNA15 (G protein subunit alpha 15)
- HLA-DQA1 (major histocompatibility complex, class II, DQ alpha 1)
- PDE4B (phosphodiesterase 4B)
- NID1 (nidogen 1)
- 1060P11.3
- CA2 (carbonic anhydrase 2)
- SIK1 (salt inducible kinase 1)
- EFEMP1 (EGF-like fibulin extracellular matrix protein 1)
- CDC42EP3 (CDC42 effector protein 3)
- NIBAN1 (niban apoptosis regulator 1)
- IGL (immunoglobulin lambda locus)

Decreased expression (21):
- ABCA8 (ATP binding cassette subfamily A member 8)
- ACLY (ATP citrate lyase)
- CD36 (CD36 molecule (CD36 blood group))
- CYBA (cytochrome b-245 alpha chain)
- EMP3 (epithelial membrane protein 3 (MAM blood group))
- EVL (Enah/Vasp-like)
- FABP5 (fatty acid binding protein 5)
- GALNT12 (polypeptide N-acetylgalactosaminyltransferase 12)
- GPC3 (glypican 3)
- HES1 (hes family bHLH transcription factor 1)
- INPP4B (inositol polyphosphate-4-phosphatase type II B)
- INSIG1 (insulin induced gene 1)
- LTF (lactotransferrin)
- PSMD10 (proteasome 26S subunit, non-ATPase 10)
- S100A9 (S100 calcium binding protein A9)
- S100P (S100 calcium binding protein P)
- SRSF5 (serine and arginine rich splicing factor 5)
- TCN1 (transcobalamin 1)
- TFF1 (trefoil factor 1)
- TMC5 (transmembrane channel like 5)
- TSPAN8 (tetraspanin 8)
